Set: FBLIM1
Species: Homo sapiens
Database: Harmonizome dataset LINCS L1000 CMAP CRISPR Knockout Consensus Signatures
Description: filamin binding LIM protein 1. This gene encodes a protein with an N-terminal filamin-binding domain, a central proline-rich domain, and, multiple C-terminal LIM domains. This protein localizes at cell junctions and may link cell adhesion structures to the actin cytoskeleton. This protein may be involved in the assembly and stabilization of actin-filaments and likely plays a role in modulating cell adhesion, cell morphology and cell motility. This protein also localizes to the nucleus and may affect cardiomyocyte differentiation after binding with the CSX/NKX2-5 transcription factor. Alternative splicing results in multiple transcript variants encoding different isoforms. [provided by RefSeq, Jul 2008] (NCBI Entrez Gene Database, 54751)
Link: https://ncbi.nlm.nih.gov/gene/54751
Set type: gene perturbation
Association: gene-gene associations by differential expression of gene A following perturbation of gene B
Measurement: gene expression by L1000 assay

Increased expression (248):
LCN2, ADIRF, CCL5, JCHAIN, HTRA1, MT1X, CYP1B1, AQP3, BAMBI, GPNMB, S100A9, IPO13, OLFM4, ALOX5, CD9, CA12, MAGEA3, TFPI2, IGFBP2, MT1G, DPEP1, ACP3, DIPK1A, PLAAT4, AOC1,
CD38, CTSD, CSTA, PSMF1, LPAR6, TARP, SRGN, NKX3-1, VCAM1, GADD45A, XCL1, BGN, ELF3, POU2AF1, CNOT4, ITGB4, CST7, ST6GAL1, FXYD2, NKG7, SMS, KRT5, MDK, MSMB, ACP5,
UCHL1, JAG1, CRYBG1, CSGALNACT1, GJA1, IGLL1, GNLY, APOBEC3G, VEGFA, EYA2, PIK3CA, NT5E, TM7SF2, IL7R, PTK2B, CCL20, GPR137B, MINK1, TPST2, PRKCA, PDLIM4, AKR1B1, REG1A, GPRC5A, TGFB1,
TRIM29, MT1F, SCPEP1, H2BC5, CYP4B1, WNT5B, MT1HL1, MT1H, TGFA, RAI14, LGALS3, NQO1, MZB1, SMAD6, EPHX1, NDUFS8, NAT1, KLRB1, TRIB2, S100A11, MXRA7, IL2RG, KRT15, DCXR, GPER1,
DGKA, CFB, ITGA3, KRT14, RRBP1, MMD, FKBP9, CAPN1, SLC39A4, FSCN1, LSM5, SLC14A1, RGS4, RNF167, PIR, VEGFC, GALC, PPP1R3C, PDGFC, CD3D, TECR, SAT1, MAN1C1, TAPBP, TRAPPC6A,
SDC1, WBP2, VAV3, FGFR4, SUPV3L1, BPGM, TAX1BP3, FXYD5, STC1, ZMIZ2, ARL4C, KLK3, ECM1, C1QB, C1GALT1, S100A8, DEFB1, BBLN, KRT13, MT2A, LAMC2, ALDH4A1, MAD1L1, PYCARD, P4HTM,
CAMK2N1, DKK1, CPSF4, SEMA3F, TRIM8, RFNG, STEAP1, LTF, SMG7, TCN1, NOTCH1, ZDHHC4, GPX2, SERPINE1, EMP3, MICALL2, PTPRK, HSPA2, CYP27B1, FCER1G, CAPG, H2AC6, C1orf54, TGFB1I1, GPI,
IDO1, ATP6V0E2, CTSW, GAS6, ROBO1, CD7, PRKCI, ARG2, SERPINB2, SPOCK1, KLK2, KLK11, CCNF, SLC6A8, CSRP1, HSPB1, LHFPL6, LGALS3BP, SPOCK2, LTBP2, CD74, FEZ1, GALNT10, CXCL13, AGRN,
CUTA, UPP1, PDGFA, EIF2AK2, CTSH, NOTCH3, LYPD1, FCGR2B, LEF1, RAB13, CDC42EP3, BCL2L1, CCN2, TIMM22, DAXX, FBLN1, TNS3, GPX1, UBE2L6, SLC3A1, RELB, REG1B, COL7A1, SURF1, PLTP,
TPSAB1, PRF1, CRISPLD2, ICAM2, TGM2, NME4, PPP3CA, RGS10, CRELD2, MID1, EVI2A, RHBDF2, MAL, LAMB1, SLC4A2, EIF1AY, RGS2, EXT2, PLAT, ADAM9, COPZ2, PLBD1, NBL1

Decreased expression (250):
MAP7, EEF1A2, RTN2, SOX11, FABP7, GPC3, SELENOP, GAL, EIF5, DNAJA3, TENT5A, RAD23B, PON3, MB, TTN, FAIM, REEP1, ACTA1, EGR2, KLHL41, RHOBTB3, U2AF1, KLF6, PDLIM3, MYBPC1,
FXYD6, PEG3, OLFM1, MYL2, SPINK2, RUFY3, HOPX, IMPA2, TNNC1, FHL1, CGA, PHACTR2, CSRP3, PROM1, PCSK1, ASCL1, CALCA, GPR37, IGF2BP3, MYL1, CD164, NFASC, FNBP1, SLN, BTBD3,
GOLGA8A, HSD17B2, PLAGL1, MYOZ2, ISG15, CALML5, MBL2, RET, TCERG1, ARID4A, UGT2B15, FBN1, STMN2, NEAT1, KHDRBS3, MFAP5, SCGB1D2, CA3, TNNI1, MYH2, CPE, C4BPB, NBPF10, MGLL, TPM3,
COL3A1, HSPB8, PCLAF, FABP4, FRY, SCD5, TYRP1, MCM2, NOVA1, BEX3, CKM, RNPS1, CA2, ACTB, PXDN, ACTN2, DLK1, RYR1, CDS1, TNNC2, TNNI2, PLA2G2A, KRT23, PTGIS, PDZK1,
ADH1B, IL17RB, MEOX2, CYB5R2, UGT2B28, SERPINA3, APOA1, KLF4, PAX6, DDX21, CST3, GSTT1, EIF4G1, MYBPC2, KIF1B, DPYSL3, CANX, SMPX, HACD3, MAN2A1, PDE4DIP, NPR3, TIA1, SLC38A1, ENPP1,
GTPBP8, F2RL1, RPL10, SDC2, RAN, BAALC, PELI1, PAFAH1B1, CILP, SPTSSA, ADGRE1, GNAS, CD36, RNFT1, MYOZ1, APOA2, CPVL, DICER1, FBLN5, CXCL12, ABAT, ADAM28, NFATC3, IFNGR1, MBOAT7,
MYOM2, PNN, PRELID3B, XIC, MYOT, SRSF1, MRPS28, PTPRN2, ENO3, SLC16A6, MCL1, PDE10A, CHD9, SNHG14, PMM2, CEP43, PCSK6, SETD5, UGT2B17, MSX1, SLC38A2, POSTN, CD55, PDLIM5, ZBTB20,
DSG1, DKK2, RBM3, PIGB, PLA2G4C, ZNF106, ASPH, CAMTA1, MAP3K5, REV3L, DLST, IFI27, HAL, RASSF2, ZBTB35, ATP2A1, FAM30A, SLC27A6, HPGD, ARHGAP44, PDIA3, TRDN, EHHADH, SCGB2A2, NKTR,
SPON1, GCH1, ART3, SYNPO2L, SLC39A6, HSP90AA1, TRMT11, NPM1, SLC27A2, TMCC1, ZNF160, CDV3, SPARCL1, ACTC1, HNRNPA3, ZNF207, LUM, CCND2, USP13, MSL1, ADAMTSL3, BCLAF1, MYL11, ABCB1, CHRNA1,
DDX17, HNRNPA1, DCLK1, SPRED2, NKX2-1, TFF3, SNX7, EPB41L3, KRT2, PTPRM, ADH1C, CCT4, INSM1, EDN3, SRSF5, CD34, CCT5, LONP2, DSC2, MFSD6, THBS4, TLR4, SNAP25, RPS6KA5, ITM2A
